Dali experiment 293
Mus musculus, LncRNA2Target, expression changes after lncRNA knockdown or overexpression

Genes that go up (1616):
Fam171a2, Lipa, Plscr3, Chrnb2, Gltp, Ntn3, Vmn1r93, Dnajc30, Rgs7, Pdzd8, Scyl1, Dnajb8, Jun, Taf9b, Zc3h10, Oprl1, Ogfod2, Ndufs8, Fosl2, Spring1, Rpusd1, Thrsp, Tomm6, Gm10665, Sar1b,
Lrrc24, Fam89b, Tusc1, Dpm2, Pgam1, Ptges2, Sccpdh, Ago2, Atp5mc2, Lhx6, Cyp51, Or11j4, Ppp2r5b, Vmn1r121, Phlda3, Nfasc, Cpt1a, Fam185a, Idh3g, Meis1, Defb1, Otub1, Znrd2, Ccdc177, Mif,
Gm15097, L3mbtl2, Dppa1, Gca, Spo11, Ubald2, Prkar1b, Cnn3, Acads, Syt11, Zfp991, Itga3, Tshr, Igf2r, Znhit2, Rhobtb2, Hadh, Rims3, Ttyh3, Isoc1, Ywhae, Aldoc, Cers5, Or2y13, Tcf3,
Itga8, Pkia, Fthl17c, 4930503E14Rik, Sesn2, Clip1, Gm10487, Btbd3, Cmbl, Mylip, Serpina1a, Pphln1, Map2k2, Gm10096, Ap1s1, Tsks, Prdx6b, Gm5934, 9130401M01Rik, Exosc4, Elfn2, Derl1, Gabarap, Shisal1, Fignl2,
Ank2, Gpr158, Gm14819, Tbc1d1, Cct5, Tmem184b, Or2n1e, Slit2, Gstm3, Ppp1r14b, Fech, Sdc3, Wdr19, Ebf1, Mrpl55, Cdc42se1, Kcnh2, Prkrip1, Tmem151a, Clcn5, Slc52a2, Slc39a3, Suox, Map1lc3b, Atp6v1e1,
Rab1b, Pigk, Washc3, Git2, Maff, Lyar, Scarb1, C330018D20Rik, Tmem65, Dnai1, Chd3, Fbln1, Tg, Sgta, Nrp2, Pip5k1c, Cables1, Magea5, B4galt5, Magea2, Epc2, Hycc1, Glrx5, Fam124a, Slc24a2,
Ndufb4c, Marchf11, Gss, Samm50, Dync2li1, Ripply2, Adam15, Plcxd3, Morn2, Avpi1, Tmem109, Rad21, Sun5, Arl8a, Chpf, Por, Tro, Mrpl14, Zfp428, Ntn1, Stac, Dpysl2, Mob3a, Tceal9, Abhd11,
Desi1, Slc45a1, Arhgap22, Porcn, Sppl2b, Polr2i, Rab15, Ano6, Qdpr, Ugcg, Kmt5a, Rab5c, Sri, Ssh1, Med29, Klf10, Lss, Gm2030, Gpr108, Fhdc1, Ubxn8, Hspbp1, Znhit3, Tonsl, Slc25a1,
Kif21b, Bax, Agtr1a, Ndrg1, Mapk8ip1, Phox2b, Gpld1, Ddx54, Elob, Ephx1, Lrp12, Trim35, Agpat3, Pax3, 1110038F14Rik, Slc25a10, Gstm7, Ndufa3, Dnajb5, Plec, Idh1, Uqcr11, Sdsl, Nckap5l, Sgsm3,
Syngr1, Agxt2, Gpam, Rpap3, Grip1, Ift22, Fam91a1, Zfp706, Yipf1, 1700071K01Rik, Tmem176b, Cavin1, Gm10670, Klk1b26, Asic4, Cfl1, Camk4, Myl6b, Fzd7, Mien1, Dtx1, Brinp2, Cerk, BC005624, Ndufb9,
Or5m11, Vps51, Mageb6b1, C1galt1, Unc119, Abcb9, Arvcf, Unc5a, Dnaaf11, Dpf2, Nrsn1, Mapk11, Igdcc3, Ninj1, Arhgap39, S100a14, Nceh1, Gm1993, Srebf2, Drap1, Evx2, Ryr2, Abat, Dhx8, Elapor1,
Map1lc3a, Xpnpep3, Gm5168, Wdr31, Ndufa7, Podxl, Tmem178, Mex3d, Dazap2, Pcyt1b, Stom, AI413582, Esrra, Insig1, Parvb, Cox14, Plat, Ccdc40, Pom121, Map3k6, Wnt5a, Atp5f1e, Tax1bp3, Fscn1, Gm6121,
Otulin, Commd9, Pramel3c, Arhgef11, Cenpm, Pabpc1, Fam107b, Atox1, Cox20, Sncaip, Arpc1a, Timm8a2, Slc35f6, Wfs1, Selenot, Gm10488, Zdbf2, Syde1, Hoxa6, Trim43a, Alg14, Dnah1, Adsl, Mlf1, Antxr2,
Fdps, Retreg1, Efr3a, Denr, Dcx, Magea1, Bin3, Shisa3, Igsf23, Prelid3b, Reps2, Greb1, Or4k15b, Taf12, Mrtfa, Pitpnm2, Gm13889, Maea, Fdft1, Septin5, Vmn1r258, Hgh1, Slc29a4, Card19, Gm19774,
Rnf41, Lix1, Sh3bp5, Fads1, Jak1, Sox8, Mmachc, Tigd5, Cks2, Rtn4rl2, Sardh, Siah2, Lemd2, Sun3, Sema4b, Mrps15, Sh2d1b2, Aox4, Pkd2, Natd1, Usp12, Adm2, Yif1a, Glmp, Ncaph2,
Clu, St6galnac6, Prkca, Cyth3, Chmp6, Nrxn3, Tfap4, Ccdc42, Ppp2r2c, Tmem201, Rit2, Bola1, Nr2f2, Gm2012, Chct1, Mlc1, Egfbp2, Lima1, Cpeb2, Gm14525, Dnajc15, Gm15080, Ep300, Calm3, Ap1b1,
Nlgn1, Hdac9, Prkg1, Efcab14, Ttll12, Dynlrb1, Crat, 2210016L21Rik, Gm2a, Ifitm7, Tomm40l, Mmp7, Ptprs, Arel1, Entrep3, Tlx3, Serpinf1, Bicd2, Smim20, Pef1, Dmrtc1c2, Itih3, Mapre2, Bmpr1b, Pcgf3,
Coxfa4l3, Gm15091, Lrrn3, Mag, Nedd8, Taf6, Vmn1r139, Pir, Cstb, Stk3, Ndufc2, Gm15128, Vash1, St8sia3, Prkab1, Dpysl5, Sgcb, Btg1c, Rsu1, Atf3, Grpel1, Gba1, Oasl2, Pcyox1l, Zfpl1,
Pabpc4l, Dusp10, Shisa4, Guca1a, Apc2, Emilin1, Mmab, Slc6a8, Dnajc19, Lgr5, Rsrc2, Wasf2, Tnni1, Aig1, Dnajc25, Arhgdib, Naaa, Popdc1, Cops7b, Tspan7, Slc45a4, Basp1, Tmem176a, Rbp4, Serpina1d,
Xirp2, Etfb, Gins2, Cyb5r3, Ntaq1, Mllt11, Nrep, Cdk2ap1, Csn3, Nudt9, Josd1-ps, Igfbp7, Igsf21, Maneal, Ptgr1, Dtwd1, 5031439G07Rik, Blvrb, Slc25a32, Dipk1b, Hacd4, Rhou, 2510039O18Rik, Mmp24, Cd9,
Gas1, Nif3l1, Pbdc1, Tm4sf1, Popdc3, Bdh1, Poldip3, Tmem160, Esr1, Pcdh15, Shisa7, Babam2, Sgsh, Cebpb, Dnaaf5, Eaf1, Spin1, Map7d2, Txn2, Cthrc1, LOC108168148, Pih1d1, Chchd2l2, Hs6st1, Gpr22,
Polr3h, Rpp25, Lmod3, Cttnbp2, Pick1, Med28, Sertad4, Ttc7b, Mrps11, Olfml3, Alad, Rassf2, Sel1l3, Mpc1, Gnaz, Snx17, Ldlrad3, Ccnd1, Arpc3, Pom121l2, BC031181, Gramd4, Miga2, Mtmr9, Ces1g,
Dmtn, Slc48a1, Eif1ad, 1810055G02Rik, Lin37, Dipk1a, Gm16451, Fstl4, Mob1b, Tfrc, Fthl17f, Psmd8, Celf3, Atp5me, Dph3, Fetub, Lgals3bp, Aar2, Sstr2, Cenpv, Dapp1, Tpst2, Zic5, Dyrk3, Capn6,
Dkk3, Ube2r2, Vmn1r114, Actr3b, Msmo1, AI429214, Grk3, Grap, Lgals9, Rnasek, Prima1, Uqcrh, Unc119b, Dad1, Lrrc14, Fbxo16, Trim65, Mfsd12, Ott, Lrp8, Spr, Ovol2, Nrxn2, Efhc2, Ppp3cc,
Eif3d, Cdkl5, Tesmin, Fibp, Mdh1, Tsc22d1, Gmnn, Gm5622, Rnf10, Resf1, Capn10, Shc3, Acp2, Fam222a, Trim43b, Ifna15, Rom1, Nrn1, Cnpy3, Clps, Ube2e2, Pepd, Meis2, Mknk2, Ankrd54,
Pcsk1n, Fkbpl, Gsto1, Gpc1, Etnk2, Gm5617, Cep43, Tuba4a, Dynlt1c, Pkig, Arhgef10l, Gm10147, Krtap12-20, Rfc4, Rlim, Wbp2, Angptl2, Slc10a4, Samd10, Kcna4, Mitf, Fam78b, Rilpl2, Phb1, Twf1,
Vmn1r158, Tet1, Olfm1, Fam98b, Cap1, Psma7, Paip2, Plekhb1, Psmc3ip, Atp5mf, Sh3bp1, Cacnb4, Tsr2, Dpysl3, Csrnp2, Nat8l, Nol4l, Sparc, Polr2f, Tgfb3, Slain2, Dync2i2, Spryd3, Rab4b, Phox2a,
Cltb, Maged1, Sft2d3, Plxnd1, Rims4, Rab9, Gm10058, Zmat3, Cyp4f39, Cdca7, D630045J12Rik, Siglech, Aco2, Sf3b6, G6pd2, Spmip10, Bco1, Fthl17e, Tpi1, Wiz, Lingo1, Pea15a, Klrb1c, Ssr4, Asphd2,
Tfpi, Chtf18, Sult4a1, Spry1, Plppr5, Tango2, Sdhc, Mrpl12, Sqle, Ghdc, Vmn1r250, Loxl4, Mmgt1, Gtf2h4, Plekhj1, Ndrg2, Ptprr, Btbd2, Pabir2, Tmt1b, Chlsn, Fads2, Tle4, Creld2, St6galnac4,
Hsd17b10, Nudt1, Alg10, Bsdc1, Dynlt1f, Glis2, Gpr180, Igfbp6, Plk3, Cry2, Ropn1l, Rpl37a, Nrsn2, Sumf2, Pam16, Ubxn6, Ckb, Synm, Plxna1, Pgm2, Slc10a4-ps, Fundc1, Itga1, Sh2b2, Syna,
Mrpl13, Nrip1, Tnfrsf12a, Coro1c, Zfp647, Nrcam, Spryd7, Gipc2, Wnk3, Tpmt, Inpp5j, Lrp10, Btd, Pole3, Naa38, Dhrsx, Dbp, Cyb5a, Chp1, Camk2a, Dynlt1a, Exoc7, Or2ak6, Ssx2ip, Etv3,
Peg10, Rab35, Trak2, Gadd45g, Get4, Dnajb2, Gm4836, Gnl3l, Lhx9, Lnx1, Glrb, H1f7, Ankrd13c, Elf4, Coro1b, Adgre5, Dlx2, Minar2, Ptbp2, Slc39a10, Syngr4, Ptger4, Cyrib, Nrbf2, Gm15107,
Nova2, Gstm5, Btbd1, Snrpb, Fam219a, Bhlhe41, Scrt1, Cetn2, LOC108168155, Arl16, Ndufa10, Six6, Otogl, Tmem86a, Sc5d, Ak4, Atp6v0a2, Samd4, Bloc1s1, Bcl9, Aldh7a1, Heg1, Plppr4, Arid2, Agbl4,
Sdad1, Dbi, Rims2, Fam149a, Marchf4, Serp2, Tbc1d20, Foxred2, Ppp1r37, Psmb3, Smpd5, Trappc2l, Kcnj16, Mrpl30, Pdgfc, LOC101056159, Lhx5, Atp5mk, Ccna1, Draxin, Ugdh, Magea8, Timm10, Bmp1, Mtus2,
Gcat, Fau, Carhsp1, Eif3l, Disp3, Tomm7, Plxna4, Irf2bp1, Krt27, Smim14, Tmem179, Lamtor4, Scx, Limd2, Zcrb1, LOC100044633, Scrn3, Scarb2, Cfap61, Clybl, Mcat, Rtl1, Agap3, Gtf2h5, Itm2c,
Ndufaf3, Psma5, Cd59a, Luzp4, Dgat2, Shisa2, Ppp1ca, Sema6d, Fgd1, Acta1, Lrrc2, Pced1b, Bpnt2, Synpo2, Nab1, Stpg3, Clpb, Sox6, Dnajc6, Atg2a, Gm15127, 1700001F09Rik, Pik3r1, Vmn1r240, Cox6b1,
Tmem102, Ptpn11, Serpina1e, Aurkaip1, Slc35b2, Cox7b, Scml2, Pacs1, Rbfox2, Cntn6, Tbc1d7, Gng2, Hsd17b7, Iscu, Mtnr1b, Zc3h7b, Tcn2, Tada2b, Efr3b, Slc26a3, Phlda1, Ndufb4, Oscp1, Tmbim6, Aldh5a1,
Zmiz1, Nsg1, Reep2, Abcd1, Hmgcs1, Mdh2, Chadl, Tanc2, Bdkrb2, Keg1, Ctnnbip1, Gm10486, Sox10, Rrp7a, Gm10230, Pdxp, Ciao3, Idi1, Endog, Ifng, Opa3, Gcn1, Gpr176, Ptprf, Bok,
Cfap20dc, Nipsnap1, Fbxw8, Faim2, Ubl5, Iftap, Isca1, Syn1, Crhbp, Gstp2, Adcy3, Spry3, Gabra6, Chrm4, Mroh1, Slc25a13, Gpaa1, LOC100862468, Tmed2, Ccnjl, Urm1, Scn1a, Stard13, Acly, Enpp2,
Dpy30, Ank, Cnih2, Polr2e, Scd1, Baiap2, Pramel3d, Sgsm1, Crip1, Rsph3a, Man2a1, Borcs7, Chmp4b, Josd1, Niban1, Sharpin, Ost4, Inpp5k, Tprg1l, Tars1, Kcnk1, Casp6, Tmem14c, Plekha6, Lsm7,
Ntrk1, Sf3b2, Agtrap, Rela, Ctsb, Ndufv3, Fzd6, Arf3, Uchl1, Gm10439, Bambi, Rasal3, Dynlt1b, Gdpd1, Serpinb9d, Cimap1d, Hadhb, Tsc22d3, Trappc2, Cox6c, Wdr70, Marchf9, Kctd10, Ppdpf, Hsf1,
Atp6v0e, Srxn1, Etl4, Pde1a, Tmsb4x, Napa, Ap3d1, Tmed2b, Tox, Fam169a, Ablim3, Zfp341, Cd320, Parva, Tnfaip1, Neurl1b, Pitpna, Igfbp5, Gm10375, Gpr137c, Slc9a7, Ubqln2, Ddr1, Atp8a1, Mvk,
Mcrip2, Cntfr, Gm5071, Ttll1, Pcbd1, Map6, Magea3, Copz1, Sort1, Gm7233, Mrps23, Gm15093, Nol12, Tpgs2, Uxt, Itgav, Adck5, Scamp5, Dlg2, Itpr1, Rnf11, Col14a1, Selenoo, Naa10, Crot,
Calcrl, Uqcr10, Chrm2, Cdk2ap2, Tbc1d30, Vmn1r247, Tnrc6b, Ppp1r11, Dmrtc1c1, Tmtc4, Slc30a4, Mrpl34, Ube2j1, Coq6, Atp6v1c1, Fam220a, Nup50, Pold4, Calcoco1, Grin1, Stmn4, Mlec, Rita1, Gramd2b, Gm14632,
Cplx1, Ndufb4b, Arl2, Acsm4, AY358078, Tiparp, Eng, Gm7995, Ptpru, Gstm4, Rgs4, Ywhaz, Dusp1, Mab21l1, Ap2s1, Ank3, Six3, Bacc1, Wdr45, Pmpcb, Eeig1, Zswim2, Dscaml1, Fry, Disp2,
Mogat2, Dach2, Soat2, Rcan1, Nav1, Serhl, Jund, Abhd17a, Mageh1, Ncor2, Prkag1, Dcakd, Zmiz2, Gfus, Mapk8ip2, Maf1, Or4g7, Polr2h, Sbf1, Scand1, Nfkbib, Coq4, Bmf, Slc16a13, Trp53i11,
Dusp18, Cidea, Nat9, Rab3a, Tubb2a, P2rx7, Mief1, Gm10377, Gla, Pmvk, Lrrc8a, Atp5mc1, Cfap276, Wsb2, Magea13, Pcp4, LOC102638913, Pmm1, Pramel3b, Or6c5c, Ormdl3, Degs1l, Bnip3l, Slc30a1, Limch1,
Pnkd, Gna12, Pop5, Cdc42ep1, Trappc1, Acacb, Tcl1b2, Sh2d3c, Trappc2b, Entpd7, Tesc, H2bw2, Med30, Wwtr1, Aacs, Scfd2, Wipi2, Magi3, Slc25a17, Shisa9, Micall1, Atp5if1, Mrpl54, Gnb2, Alg12,
Acot9, Nxf7, Hyi, Polr2j, Nosip, Slc35a5, Asb8, Gdf11, Atpsckmt, Emc4, Klhdc3, Ccn4, Arhgef3, 1700088E04Rik, Tmem41a, Naa25, Sppl3, Mmd, Bnc2, Bud23, Gga1, Ctsa, Zfp784, Myl6, Cyp26b1,
Vav3, Bcas1, Tomm5, Lage3, Zfp385a, Hexim2, Lrrc8b, Pnpla3, Urod, Kcnt2, Zfat, Kcnq5, Snu13, Rangrf, Slc39a6, Arhgap18, Plekho1, Cnnm4, Mxra7, Prdm8, Dgcr6, Glo1, Eif5a2, Tymp, Clpp,
Abhd6, Hipk2, Micos13, Trmt112, Gata4, Polr1d, Lpin1, Bach2, Vmn1r126, Pdgfrb, Mfap5, Ncs1, Itgb5, Rangap1, Zfp804b, Pramel3a, Fis1, Gm15114, Syp, Plxnb2, Rabl2, Ebp, Prkra, Fkbp1b, Islr,
Marchf2, Tbx18, Mtif3, Masp1, Pnpo, Cops4, Usp46, Rragb, Rnf139, Rab3gap2, Ostc, Syt4, Tab1, Nr1d1, Gabbr1, Fkbp10, Gstm2, Golga2, Enah, Gstp1, Dnpep, Dcaf13, Irak2, Rhoc, Cdk5,
Astn1, Pramel3e, Armc7, Itgb3, Pex19, Mvd, Hsd17b11, Slc11a2, Vegfb, Nipsnap3b, Inpp1, Sun2, Myc, Tpcn1, Emp3, Sbds, Bop1, Fthl17b, Ammecr1, Atp7a, Spsb3, Pfdn5, Ankrd13a, Tbc1d24, Sema6a,
Sowahb, Zfp623, Dpp3, Fndc10, Znhit1, Syvn1, Csnk1e, Tmem198, Fam76a, Rps6ka6, Gm4887, Lyrm2, Zdhhc9, G6pdx, Etfbkmt, Cacnb3, Kcnmb4, Ccdc30, Gm5935, Pld1, Sall2, Lrrc25, Cela1, Thop1, Abhd4,
Wfdc2, Slc39a11, Ptp4a3, Prom1, Chmp2a, Usp44, Myh9, Cnpy2, Bcl6, Uhmk1, Slx, Tmie, Ndufb11, Fthl17-ps1, Map3k12, Laptm4b, Deptor, Arl6ip4, Gm5169, Nsdhl, Trp53inp2, Tmem185b, Vrk3, Gm15085, Fbxo36,
Ttl, Ndufv1, Stard4, Osbp, Tomm34, Gxylt1, Gm4297, Ark2c, Vash2, Hspb8, Slc25a38, Samd11, Selenbp2, Gstm6, Pi4kb, Aqp11, Mrps18b, Csnk1g2, Speer4b, Trim12a, Ergic1, C1ql1, Tmem248, Tbc1d22a, Pgp,
Metrn, Ext1, Cited2, Tspan18, Msi1, Cemip2, Kctd7, Nbr1, Pla2g6, Trio, Cops9, Or5j3, Lrpap1, Ak1, Rara, Uqcc2, Myo6, Sspn, Hspg2, Necab1, Nipal2, Gm5941, H60b, Glrx, Arid5b,
Rfc2, Elavl4, Enpp1, Rsph3b, Klf6, Gm8069, Or5p60, Pla2g3, Maged2, Inafm2, Kmt2e, Clstn1, Nudt8, Ube3b, Kctd17, Cyyr1, Hbegf, Sap30l, Slc4a8, Cyc1, St18, Cpa2, Rit1, St6gal1, Gtpbp1,
Grsf1, Iars2, CK137956, Ucp2, Ndrg4, Sh3pxd2a, Foxi3, Mettl24, Pak6, Ehbp1l1, Hadha, Stip1, Pip4k2b, Emc3, Gypc, Pfkfb3, Slc41a1, Paqr4, Pfkm, Or8u10, Suds3, Ndufa11, Gstm1, Dusp14, Dscam,
Cat, Dlx1, Pitpnm1, Gatd3a, Ahsg, Dynll2, Chn2, Diras2, Camkv, Slc35e4, Dhcr7, Zfp703, Glipr2, Mtdh, Apbb2, Got1l1, Dip2b, Bhlhe40, Arc, Erg28, Ccnt1, Gabarapl1, Tmem74, Smarcd1, Bud31,
Cd101, Dtx4, Tmem17, Atp8b2, Or5t9, Tmem9, Chmp5, Mcrs1, Pdlim5, Fkbp7, Syt7, Scrib, Aprt, Med27, Cibar2, Fmn1, Psme1, Pbx3, C030006K11Rik, Vps37b, Mrpl52, Ehd1, Mafk, Tmem254, Stat5b,
Mrpl58, Dnajc19-ps, Gosr2, Il13ra1, Plbd2, Tshz3, Gdap1l1, Nos1, Rbfa, Commd5, Cdpf1, Vps33a, Lnpep, Puf60, Agfg2, Fads6, Tbl3, Tubb2b, Snrpd2, Mov10, Map3k11, Sgpp2, Ntan1, Coa3, Rragd,
Vgf, Tmem158, A530016L24Rik, Chpf2, Mcrip1, Rtn4rl1, Ndufb10, Csnk2b, Pias4, Fgf1, Fhit, Nfya, Entpd2, Sh3bgrl3, Capn1, Ndufb8, Rsph9, Hsd17b2, Psmb1, Them6, Banf1, Ndufa2, Ferd3l, Tgfb2, Gnptab,
Hsph1, Dhcr24, 5430401F13Rik, Nipal4, Calm1, Mgarp, Rilpl1, Fthl17d, Nubp2, Tyw1, Prdm5, Rasl11a, Ankrd60, Abca1, Iigp1, Epb41, Ccni, Yipf7, Washc5, Disp1, F5, Slc35c1, Kcnh7, Pik3ip1, Tceal1,
Gm2003, Cav2, Gspt2, Rab28, Cenpx, Klrb1b, Chgb, Ndufa11b, Neu1, Myl12b, Ten1, 1700010D01Rik, Prnp, Josd2, Tarbp2, Snx18

Genes that go down (1186):
1110004F10Rik, 1810010H24Rik, 2310030G06Rik, 2310057M21Rik, 2610008E11Rik, 2810408A11Rik, 4833420G17Rik, 4930503L19Rik, 4930522L14Rik, 9330159F19Rik, 9430015G10Rik, Abca5, Abcb1b, Abcc10, Abce1, Abcg4, Abhd14b, Abhd18, Abi1, Abraxas2, Acad8, Acap1, Acer3, Adam12, Adam17,
Adamts10, Adat1, Adpgk, Adss, Aggf1, Ago3, Agps, Ahctf1, Ahi1, Ak6, Akap12, Akap3, Akr1c12, Akr1c13, Alg6, Alkbh8, Amn1, Amt, Anapc1, Ankle1, Ankra2, Ankrd10, Ankrd24, Ankrd49, Anxa9,
Aoc2, Ap1m1, Ap3b1, Ap4e1, Apaf1, Appl2, Arcn1, Arfgef3, Arglu1, Arhgap10, Arhgap17, Arhgap28, Arhgap45, Arhgef10, Arhgef12, Arhgef17, Arhgef18, Arhgef25, Arid3b, Arih1, Arl15, Armc8, Arpp19, Arrdc3, Arv1,
Ascc3, Ash2l, Aste1, Astn2, Asz1, Atad2b, Atad5, Ate1, Atl2, Atm, Atp11c, Atp1b2, Atp6ap1l, Atpaf2, Atr, Atrx, Atxn1l, Atxn2l, Avl9, B3gnt9, Baz1a, Baz1b, Bbs12, Bbs9, BC024063,
BC028528, BC055324, Bclaf3, Bdp1, Bin2, Bmpr1a, Bms1, Bnip2, Brca2, Brd7, Brd9, Brip1, Brwd1, Bst2, Btaf1, Btbd7, C2cd5, Ca12, Ca15, Ca7, Cabin1, Cacna1c, Cacna1g, Cadps, Camsap3,
Cars2, Casp8, Cast, Castor1, Catsperd, Catspere2, Catsperg1, Catsperg2, Cbl, Ccdc122, Ccdc127, Ccdc136, Ccdc138, Ccdc14, Ccdc15, Ccdc159, Ccdc71l, Ccdc82, Ccnb1, Ccnh, Ccnl1, Ccnt2, Ccp110, Cd274, Cd46,
Cd47, Cd74, Cd80, Cdc14b, Cdc16, Cdh24, Cdk13, Cdk7, Cdkal1, Cdkn1b, Cdon, Ceacam1, Cebpg, Cenatac, Cenpi, Cenpk, Cenpl, Cenpw, Cep295, Cep350, Cep41, Cep72, Cep85, Cep85l, Cep95,
Cert1, Cfap221, Cfap54, Cfap74, Cfap97, Cftr, Cgas, Chd2, Chd9, Chek1, Cherp, Chst15, Cib4, Cilk1, Cip2a, Cirbp, Cklf, Clasp2, Clcn3, Clk3, Clmn, Cln3, Cln6, Cmtm3, Cmtm4,
Cmtr2, Cnbd2, Cnep1r1, Cnga3, Cnn2, Cnot1, Cnot7, Cntln, Cntn3, Cntrl, Cog2, Cog4, Cog6, Cog8, Col20a1, Col6a5, Copb1, Copz2, Cpe, Cpne1, Cpne5, Cradd, Crlf1, Crlf3, Cry1,
Cryz, Csnk1g1, Csprs, Cstf3, Cul4a, Cwc27, Cwf19l2, Cyb5r1, Cyb5r2, Cyld, Cyp2c55, Cyp39a1, Cyp4a12a, Cyp4a12b, Cyp4f13, Dazl, Dbh, Dcaf1, Dcbld1, Dclk2, Dcph1, Dcun1d5, Ddb2, Ddhd2, Ddx19b,
Ddx25, Ddx42, Ddx47, Ddx50, Dennd2d, Dennd4a, Depdc1b, Dgcr8, Dgka, Dhtkd1, Dhx29, Dicer1, Dis3, Dlg1, Dmxl2, Dna2, Dnah17, Dnaja2, Dnajb4, Dnajc13, Dnajc24, Dnase1l1, Dnhd1, Dnmt1, Dock4,
Dock6, Donson, Dop1a, Dpp8, Dpy19l1, Dqx1, Dse, Dtnb, Dtx3l, Dtymk, Dus4l, Dusp22, Dusp4, Dync1li2, Dync2h1, Dyrk4, E2f2, E2f7, E2f8, Ece2, Edc4, Eed, Eef1a1, Efl1, Eid3,
Eif3a, Elovl4, Elovl7, Elp4, Eml5, Eogt, Epor, Erap1, Erbin, Erc1, Ercc5, Ercc8, Erdr1x, Ermard, Ermardl1, Ermardl2, Esam, Etfa, Etv2, Exd2, Exoc3, Exoc4, Exoc8, Ezh2, Fam135a,
Fam135b, Fam193b, Fam43a, Fam76b, Fanca, Fancd2, Fancm, Fank1, Fastkd3, Fat1, Fbn1, Fbxl20, Fbxl8, Fbxl9, Fbxo11, Fbxo22, Fbxo25, Fbxo30, Fbxo5, Fbxo7, Fbxo8, Fcgrt, Fcho1, Fcho2, Fcsk,
Fgd6, Fhod1, Fignl1, Fkbp9, Fmnl1, Foxd1, Fus, Fut10, Fv1, Fzd5, G2e3, G6pc3, Gadd45gip1, Gclc, Gcnt3, Gdpd3, Gen1, Gfm2, Gfra1, Ggh, Gh, Gins3, Gjc1, Gk5, Glb1,
Glp1r, Gls2, Gm10778, Gm15433, Gm20939, Gm21451, Gm2666, Gm3325, Gm45871, Gm4787, Gm7609, Gm9, Gna13, Gng8, Gnpat, Gpbp1, Gpr21, Gpr75, Gprasp3, Greb1l, Gria2, Gtf2h2, Gtpbp2, Gucy1a2, H1f2,
H1f3, H2-M10.1, Hars2, Haus3, Hcfc2, Hdac2, Heca, Helb, Hells, Herc4, Herc6, Hexa, Hexb, Hhat, Hibadh, Hivep1, Hmces, Hmgcll1, Hmgn3, Hnrnpdl, Hnrnph3, Hnrnpll, Hoga1, Homer1, Hook2,
Hook3, Hpf1, Hps3, Hpse, Hs3st1, Hs3st2, Hsd17b1, Hspa8, Hykk, Ice1, Ice2, Ier2, Ifi27, Ifitm3, Ifrd2, Ift80, Igflr1, Ikbkb, Ikzf5, Il15ra, Il18bp, Il27ra, Immp2l, Impdh2, Ints8,
Ip6k2, Ipo11, Ipo7, Ipp, Iqgap2, Irf9, Irgm1, Irgm2, Ivns1abp, Iws1, Jak2, Jam3, Jmy, Kat6a, Katna1, Katnal2, Kcnc1, Kcnma1, Kdm5a, Kif15, Kif2a, Klhdc1, Klhl17, Klhl26, Kmt2a,
Kras, L3hypdh, Lama5, Lats1, Lca5, Lce1b, Ldaf1, Lfng, Lgals4, Lhfpl2, Lhfpl3, Lipt1, Lmbr1, Lmntd2, LOC100041903, LOC100044627, LOC100503923, LOC100862455, LOC101055758, Loxl2, Lpcat1, Lrig1, Lrp1b, Lrrc1, Lrrc36,
Lrrc51, Lrrk1, Lsm6, Ltk, Luc7l, Luc7l3, Lysmd3, Lztr1, Macroh2a1, Macroh2a2, Madd, Mamdc2, Man1c1, Man2b1, Map2k5, Map4, Map4k5, Marc2, Marcksl1, Masp2, Mast1, Mat2a, Mblac2, Mccc2, Mdga1,
Mdm4, Med13, Med17, Med23, Mettl18, Mettl4, Mfap2, Mfn1, Mga, Micu1, Micu2, Micu3, Mier2, Mier3, Milr1, Mindy2, Mios, Mki67, Mkln1, Mlkl, Mms22l, Morc2a, Morc3, Mosmo, Mpp1,
Mr1, Mre11a, Mrps27, Mrps30, Msantd2, Msh3, Msh6, Msl2, Mterf3, Mtfmt, Mthfd2l, Mto1, Mtpap, Mtr, Mtrex, Mtrf1l, Mtrr, Mtx3, Myd88, Myo9a, Myo9b, Mysm1, N4bp1, Naa16, Naa35,
Nabp1, Nae1, Naf1, Naip1, Naip2, Naip5, Naip6, Naip7, Nat10, Naxd, Ncapd2, Ncapd3, Ncapg2, Nckap1l, Ncoa7, Nde1, Ndst4, Nectin3, Nedd1, Neil3, Nek1, Nek9, Nemf, Nfat5, Nfkbia,
Nfyb, Nhsl1, Niban3, Nicn1, Nkrf, Nktr, Nlrp14, Nlrp4e, Nlrp4f, Nnt, Noazfp, Nol11, Nop56, Nopchap1, Nova1, Nox3, Npat, Nphp1, Nrip2, Nsd3, Nsun2, Nt5dc1, Nucb2, Nudt13, Nudt16,
Nufip2, Nup37, Nup43, Nup93, Nupr1, Nxpe4, Nyap2, Nynrin, Oas1b, Ocrl, Opcml, Or10ak11, Or10ak13, Or10ak16, Or10ak7, Or10ak8, Or2k2, Or5m8, Or5p80, Or5w19, Or6d14, Or7g20, Or8b1, Or8b44, Or8s8,
Orai3, Otud4, Ovgp1, Oxsr1, P3h4, P4ha1, Padi3, Pagr1a, Paip1, Palb2, Pan2, Pank2, Papola, Pard3, Parp8, Parpbp, Pate2, Paxbp1, Pcdhb10, Pcdhb11, Pcdhb12, Pcdhb13, Pcdhb14, Pcdhb15, Pcdhb16,
Pcdhb17, Pcdhb18, Pcdhb19, Pcdhb2, Pcdhb20, Pcdhb22, Pcdhb3, Pcdhb4, Pcdhb5, Pcdhb6, Pcdhb7, Pcdhb8, Pcdhb9, Pcid2, Pclaf, Pcm1, Pcnp, Pcnt, Pcnx1, Pcnx2, Pcsk2, Pdcd6ip, Pde4a, Pde7a, Pde9a,
Pdia5, Pdss2, Peak1, Pex7, Pfkfb4, Pgm3, Phf11c, Phf14, Phf6, Phf7, Phkb, Phlda2, Phlpp2, Phyhd1, Pias1, Pidd1, Pif1, Pik3c2a, Pitpnc1, Pkm, Pkn3, Plag1, Plcb4, Plce1, Plcl2,
Plekha2, Plekhg4, Plekhg5, Plekhn1, Plpp5, Plscr1, Pltp, Plxna3, Pnisr, Pnma5, Pnn, Pnpla6, Pnrc2, Pof1b, Pola1, Pole2, Polg2, Polk, Polq, Polr3g, Ppcdc, Ppfibp1, Ppfibp2, Ppil4, Ppip5k1,
Ppm1m, Ppp1cc, Ppp1ccb, Ppp1r14c, Ppp1r9a, Ppp2r2d, Ppp2r5e, Ppp4r2, Ppwd1, Prdm9, Prelid2, Prim1, Primpol, Prkar2a, Prkdc, Prmt7, Prmt9, Prorsd1, Prpf3, Prpf39, Prrc1, Prss41, Psmb8, Psmc2, Pstk,
Ptcd2, Pter, Ptgs1, Ptprn, Pus10, Pus3, Rab26, Rab27a, Rad17, Rad51b, Rad54b, Rad54l2, Rad9b, Raf1, Ralgapa2, Ralgapb, Ranbp17, Ranbp6, Rasa1, Rasa2, Rb1, Rbbp6, Rbl1, Rbm12b2, Rbm25,
Rbm33, Rbm39, Rbm5, Rbms2, Rbpjl, Rcbtb1, Rcn3, Rdx, Rec8, Reck, Recql, Rel, Rep15, Rexo5, Rfesd, Rfwd3, Rfx5, Rfx7, Rgl3, Rgs17, Rgs9, Rhobtb3, Rhox1, Rif1, Rigi,
Rmi1, Rnf123, Rnf125, Rnf14, Rnf141, Rnf146, Rnf208, Rnf213, Rnf214, Rnf225, Rpf1, Rpl13a, Rpl14, Rpl23, Rprd1a, Rps12, Rps13, Rps6ka5, Rrp8, Rsl1, Rspry1, Rtcb, Rtn4ip1, Rufy2, Rwdd3,
Ryr1, S100a6, Sacm1l, Samd5, Sar1a, Sbf2, Scai, Scin, Scn2a, Scn3a, Sctr, Sdha, Selenov, Selenow, Senp6, Senp8, Septin3, Serpinb11, Serpinb6a, Setd2, Setd6, Setdb2, Setx, Sfi1, Sfmbt2,
Sft2d2, Sgo1, Sgpp1, Sh3bgrl2, Sh3pxd2b, Shbg, Shcbp1, Siah1a, Sirpd, Sirt1, Six4, Ska2, Skic3, Slc10a5, Slc12a7, Slc15a5, Slc16a10, Slc16a12, Slc16a14, Slc16a3, Slc17a5, Slc22a27, Slc25a15, Slc25a16, Slc25a27,
Slc25a40, Slc26a11, Slc27a1, Slc2a3, Slc30a5, Slc35b3, Slc35e1, Slc38a6, Slc38a9, Slc39a4, Slc40a1, Slc44a2, Slc4a7, Slc67a1, Slc6a15, Slc7a12, Slc7a6, Slc7a6os, Slc9a5, Slc9b2, Slfn3, Sltm, Smarca1, Smarca5, Smc4,
Smc5, Smc6, Smg1, Smpd2, Smpdl3b, Snap23, Snapc5, Sncg, Snrnp48, Snw1, Snx14, Snx33, Snx5, Socs2, Socs4, Son, Sos2, Spata1, Spen, Srek1, Srpk1, Srrm1, Srsf10, Srsf5, Ssbp1,
Ssxb1, Ssxb10, Ssxb2, Ssxb3, Ssxb9, St6galnac5, Stag1, Sting1, Stra6, Strada, Strip2, Stt3a, Stx17, Stxbp2, Stxbp4, Sugp2, Supt20, Sypl1, Tab2, Taf1d, Taf9, Tap2, Tarbp1, Tardbp, Tas2r143,
Tasor2, Taz, Tbc1d32, Tbpl1, Tcerg1l, Tcte2, Tdrkh, Tenm3, Tent2, Tent4a, Tent4b, Tent5d, Terf1, Terf2, Tex9, Tfdp1, Tgfb1, Th, Thbs3, Thoc2, Tia1, Tial1, Tiam2, Tigd2, Tipin,
Tln2, Tm6sf2, Tma16, Tmc4, Tmco4, Tmem116, Tmem129, Tmem144, Tmem145, Tmem161b, Tmem167, Tmem209, Tmem263, Tmem267, Tmem39a, Tmem63c, Tmppe, Tmprss7, Tmtc2, Tmtc3, Tnfrsf22, Tnfsf13b, Tnpo1, Tom1l1, Top2a,
Topbp1, Tpcn2, Tph1, Tpk1, Tpm1, Tra2b, Tram2, Trappc13, Trim23, Trim9, Trip13, Trip4, Trir, Trmt1, Trmt11, Trpc7, Trpm2, Trpm7, Ttc14, Ttc39b, Ttc41, Ttc7, Tti2, Ttk, Ttll3,
Tube1, Tusc3, Tut4, U2surp, Ubp1, Ubr3, Uevld, Ufd1, Uhrf2, Ulk3, Unc13a, Unc79, Usp10, Usp11, Usp24, Usp28, Usp37, Usp48, Utp15, Utp20, Utp4, Utrn, Uvrag, Vamp1, Vcpkmt,
Vdr, Vezt, Vmn1r178, Vmn2r10, Vps11, Vps13c, Vps35, Vps35l, Vps54, Washc4, Wdfy1, Wdhd1, Wdr11, Wdr76, Wdr77, Wnt2, Wrn, Wsb1, Wwc2, Wwox, Wwp2, Xrcc4, Xrn1, Xylb, Ythdc2,
Zbed3, Zbtb1, Zbtb20, Zbtb25, Zbtb35, Zbtb37, Zc3h11a, Zc3h12c, Zc3h6, Zc3h7a, Zc3hc1, Zc4h2, Zcchc9, Zdhhc1, Zdhhc15, Zdhhc17, Zdhhc23, Zdhhc25, Zfand4, Zfc3h1, Zfhx3, Zfp1006, Zfp1008, Zfp119a, Zfp146,
Zfp229, Zfp280c, Zfp296, Zfp317, Zfp319, Zfp329, Zfp345, Zfp429, Zfp442, Zfp445, Zfp458, Zfp46, Zfp518b, Zfp57, Zfp595, Zfp599, Zfp617, Zfp654, Zfp661, Zfp672, Zfp677, Zfp708, Zfp72, Zfp729a, Zfp759,
Zfp781a, Zfp781b, Zfp800, Zfp808, Zfp809, Zfp810, Zfp820, Zfp825, Zfp827, Zfp866, Zfp87, Zfp874a, Zfp882, Zfp9, Zfp930, Zfp932, Zfp934, Zfp936, Zfp942, Zfp944, Zfp953, Zfp958, Zfp961, Zfp972, Zfp976,
Zfp983, Zfyve16, Zkscan2, Zmym1, Zmym6, Znrf1, Zranb1, Zranb3, Zup1, Zw10, Zwilch
